CRCGN010_HEPG2_24H:O24
Homo sapiens, Harmonizome dataset Carcinogenome Chemical Perturbation Carcinogenicity Signatures

thiram 1.24 um perturbation at 24 h in HEPG2 (Carcinogenome)

Set type: small molecule perturbation
Association: gene-small molecule perturbation associations by differential expression of gene following small molecule perturbation
Measurement: gene expression by L1000 assay

Increased expression (25):
CCNF, ABCC5, SQOR, NUDT9, CBR3, CHN1, FRS2, HERC6, NR1H2, DFFB, ATP11B, MEST, EPHA3, GSTZ1, CARMIL1, ZFP36, SKIC2, PRKCH, PLS1, DYRK3, BAX, MYLK, BIRC2, EGF, SNX7

Decreased expression (24):
- TLR4 (toll like receptor 4)
- TCERG1 (transcription elongation regulator 1)
- PPP2R3C (protein phosphatase 2 regulatory subunit B''gamma)
- VAT1 (vesicle amine transport 1)
- CHMP4B (charged multivesicular body protein 4B)
- ST6GALNAC2 (ST6 N-acetylgalactosaminide alpha-2,6-sialyltransferase 2)
- CDC20 (cell division cycle 20)
- CDKN1B (cyclin dependent kinase inhibitor 1B)
- FGFR4 (fibroblast growth factor receptor 4)
- UGDH (UDP-glucose 6-dehydrogenase)
- OXA1L (OXA1L mitochondrial inner membrane insertase)
- ZNF586 (zinc finger protein 586)
- TCTN1 (tectonic family member 1)
- PPP2R5E (protein phosphatase 2 regulatory subunit B'epsilon)
- NGRN (neugrin, neurite outgrowth associated)
- RBM34 (RNA binding motif protein 34)
- IARS2 (isoleucyl-tRNA synthetase 2, mitochondrial)
- CCNB2 (cyclin B2)
- XPO7 (exportin 7)
- DNM1L (dynamin 1L)
- GNAS (GNAS complex locus)
- SLC7A5 (solute carrier family 7 member 5)
- BLCAP (BLCAP apoptosis inducing factor)
- PRPF4 (pre-mRNA splicing tri-snRNP complex factor PRPF4)
